# DNMT1 KO MOUSE GSE27434 CREEDSID GENE 1052 UP

Organism: Mus musculus (genes given as human orthologs)
Source: ChEA3 benchmark signatures
Content: genes that go up after a single transcription factor is knocked out, knocked down or overexpressed (GEO study)

Genes (353):
ABCC3, ABHD1, ABHD15, ABI3BP, ACLY, ACOT7, ACSBG1, ACTN2, ACYP2, ADA, ADAM8, ADAMDEC1, ADAMTSL4, ADAT2, ADGRG3, ADH1A, ADK, AHSP, ALAD, ALAS2, ALOX5AP, ANXA1, ANXA3, AOAH, APOBEC2,
APOH, APPL2, AR, ARG2, ARHGEF10, ARRDC4, ASNS, ASPRV1, ATP6V0E2, AVPI1, BASP1, BCKDHB, BHLHE40, BIK, BPGM, BSPRY, BST1, BST2, C1QA, C1QB, C1QC, C3, CABLES1, CACNA1S, CACNB3,
CAMP, CAP1, CARD10, CASP1, CCDC88A, CCL22, CCN5, CCNB1IP1, CCR1, CCR2, CD14, CD177, CD5L, CD7, CDK5RAP1, CDKN1A, CDKN2A, CDKN2B, CDKN2D, CEBPD, CEP290, CKAP4, CLCNKB, CLEC10A, CLEC4D,
CLEC4E, CLEC7A, CLNK, CLU, CLVS1, COL6A3, CPD, CPE, CRBN, CREB3L2, CRELD2, CRIP1, CRIPTO, CRMP1, CRTAM, CSF2, CSF3R, CTSE, CTSG, CTSH, CTSW, CXCR2, CXCR6, CYSLTR1, CYSLTR2,
DAPK2, DAZL, DERL3, DLL1, DNAAF11, DPEP3, DRAM1, DSTN, EGLN3, ELAVL4, ELL2, EMB, EMP1, ENPP5, F2R, F2RL2, FABP5, FANCL, FBXO17, FCER1A, FCER1G, FCGR3A, FCGRT, FES, FFAR2,
FGL2, FHL3, FOXJ3, FPR1, FPR2, FURIN, GADD45G, GATM, GBE1, GDPD3, GEM, GGT1, GIMAP7, GLIPR2, GNA15, GNB1, GNG3, GPC1, GRB7, GSDME, GSPT2, GSTM5, GSTT1, GZMM, HACD4,
HASPIN, HDC, HEBP1, HLF, HMOX1, HP, HSD3B7, ID2, IER3, IFI44, IFIT1, IFIT3, IFITM1, IFITM2, IFITM3, IFT70B, IGHG1, IGK, IGSF6, IL13, IL15, IL17A, IL17RE, IL18R1, IL18RAP,
IL1B, IL1R1, IL22, IL33R, INAFM2, ISG15, ISG20, ITGAE, ITGAM, KCNJ8, KCNK1, KCNMB4, KIT, KLHL27, KLRC1, KLRK1, L1CAM, LALBA, LAPTM4B, LCN2, LDAF1, LGALS1, LGALS3, LGALS3BP, LILRB4,
LITAF, LRG1, LTB4R, LTF, LTK, LYSMD2, MAL, MAP6, MGLL, MGST1, MMP8, MMP9, MND1, MORC1, MPO, MRC1, MS4A3, MSC, MT2A, MX1, MXRA8, MYADM, MYO6, NCF1, NCR1,
NFE2, NHSL2, NIBAN2, NKG7, NNT, NOCT, NQO2, NR1I4, NXF2, OAS2, OAS3, OGFRL1, ORM1, OSTF1, PADI4, PDLIM4, PHETA2, PI16, PI4K2B, PILRA, PIM2, PLA2G7, PLEKHF1, PLTP, PMAIP1,
POPDC2, PRG4, PROM1, PRSS12, PRSS16, PRTN3, PRXL2B, PSMC3IP, PTGR1, PYGL, RAB33A, RAB4A, RBPMS2, RHOU, RNASE4, RNF157, RNF43, RORC, RPAP3, RPL39L, S100A11, S100A4, S100A6, S100A8, S100A9,
SAMD11, SCG5, SCIN, SCPEP1, SDCBP2, SDF2L1, SEC24D, SELENOM, SELP, SEMA4F, SEPTIN5, SGO1, SLC11A1, SLC15A3, SLC20A2, SLC22A4, SLC40A1, SLC41A2, SLC47A1, SLC4A1, SLC5A9, SLC6A13, SLC7A10, SLCO3A1, SLPI,
SMIM3, SMOC2, SNCA, SOX13, SPRY2, ST3GAL6, ST6GALNAC1, ST6GALNAC2, STC2, STK32C, STMN2, STRC, SULF2, SUSD2, SYNE2, SYTL1, SYTL3, TAGLN2, TEX15, TGFBI, TGM2, TLR6, TM4SF5, TMEM106A, TMEM176A,
TMEM176B, TMEM37, TMEM40, TMIGD1, TMOD4, TNFAIP2, TNFRSF14, TNFRSF17, TNNT1, TNS2, TPPP3, TRIM46, TSPYL4, TTC39C, TTN, TUBA8, TXNIP, TYROBP, UBXN11, UGT1A10, UPP1, USP18, VCAM1, WDFY1, WDTC1,
WFDC2, XCL1, XDH
